L-26
Homo sapiens, Enrichr library LINCS L1000 Chem Pert Consensus Sigs

Set type: genes differentially expressed after treatment with a drug or compound
Resource: https://maayanlab.cloud/sigcom-lincs/#/Download

Up-regulated or higher (243):
RAB14, SORD, UGP2, MAL, PARD3, CRYAB, NID2, GPX3, RORA, TRAT1, TSPAN7, CCSER2, TRIO, PVALB, SYNCRIP, FASTKD1, SUN1, TENM1, ANK3, VCAM1, YME1L1, CASP10, ENC1, SYNJ2, SLC16A1,
MYOF, GTF3A, GIMAP6, BCHE, ATP6V1B2, MYO5C, NAA15, NFE2L3, IKBKE, CHI3L2, TPD52, CHI3L1, LY75, PPFIA4, PDGFC, RPS4Y1, ABCC1, MUC4, PTGER2, MFHAS1, APOBEC3A, COL1A2, LUC7L3, EAPP, ACP5,
DUSP2, CSGALNACT1, CXCL2, PACSIN2, TRIM37, ZNF12, NOTCH1, UTP18, LTF, QPCT, LGALS3BP, EPYC, IL2RG, HLA-DQA1, COMT, SPOCK2, COL4A3, DUSP5, TM4SF1, DYNC1LI2, ITM2B, CXCL1, GBP1, FNBP1, GBP2,
PFKP, CSTB, NAV2, NRIP3, FGG, TMEM260, IFRD1, HK2, FABP7, IER5, UBA2, NCOA4, PDXK, CD96, SVIL, PAPSS1, PCP4, SULF1, FXYD3, NCOA2, ITGB1BP1, ITGAM, ANXA4, ELF5, LY6E,
ALOX5, EFR3A, HPCAL1, NT5E, S100P, PLS3, NPIPB3, APOBEC3B, VPS13A, POSTN, OLFML2A, PLBD1, IFIT5, PDE4D, SERINC5, GABRP, TUBD1, ADAM10, PAK1, PODXL, KDM5D, STK26, ECM1, MMP12, TSPAN4,
USP7, ERLIN1, GALNT7, MED13, PIEZO1, MACF1, OGT, TGOLN2, CDC42EP3, ERP44, PCNA, MMP7, TM9SF3, SLC19A1, SNRK, ID1, ZNF586, ACKR3, ADO, CCDC47, JCHAIN, SLC2A3, TNFAIP2, COL11A1, ZNF146,
ADI1, DDX3Y, SEMA4C, CTSK, RAD51C, GALNT12, EGFL7, SLC7A5, ADGRE5, POLR2I, KYNU, CCN2, TMEM158, NCK1, SERTAD2, SPART, PPP1R3C, RANBP2, PGAM1, MET, CCL20, PTBP3, C2CD5, AMIGO2, CEACAM6,
FBP1, PSMB9, SAMD4A, RIPK4, CCNE1, SERPINA1, CXCL5, SPARC, KDR, CD69, NOTCH3, BRD2, ODC1, ST3GAL5, SFRP1, JMJD1C, SCN3A, ANXA1, KANK1, PTP4A3, ACTC1, UBQLN2, GSAP, NR1D2, TRIM14,
USP32, USP9Y, RARRES1, SPP1, SEMA4D, VNN1, TMEM106B, CXCL3, AOPEP, ABCG2, GRIA2, CRTAM, TMPRSS3, LPAR6, EHD3, HACD1, COXFA4L2, CHPT1, CRISP3, EFNA1, TBC1D1, GNPTAB, GPER1, CLDN1, LUM,
SLC12A7, FOXE1, ROPN1B, TFB2M, PFKL, EIF1AY, CEP55, DAPK1, GLS, FAM13B, ING3, CXCL11, KLHL21, BCL2A1, TBCB, NRN1, PGGHG, LYPLA1

Down-regulated or lower (245):
PRDX2, CRK, FCGRT, PXDN, GSTA1, SYBU, TLR4, IRF4, PUDP, LSM5, HMGB3, SLCO2A1, GNAI1, GATB, CIDEC, G0S2, CAVIN3, FASN, CCL19, SEZ6L2, ASPH, SMC1A, REG3A, MMD, LXN,
FAXDC2, DBH, GPR183, MEX3D, KRT10, NPY, TSPAN8, NSG1, SLC25A6, MT1X, CA12, SELENOP, DAXX, DPYSL3, CDH2, CLTB, RBBP8, NPAS2, THBS4, CHRNA3, SCGB2A2, FUCA1, S100A8, IGFBP4, MEIS1,
DNMT3A, SERPINB5, MT1G, FZD4, DLK1, PTPN9, KRT1, APOD, HOXC6, PPBP, MT1M, PRSS3, LPAR1, NUSAP1, CD36, TPPP3, CCDC69, PLK1, MAMLD1, ZFHX4, GOLT1B, ZNF516, FADS1, S100A2, CEP57,
ELL2, PITX1, MAOB, GAL, SNCA, LIMA1, SGK1, TCL1A, EREG, BCAR3, ALDH1A3, PDCD4, RASGRP3, UBXN1, KRT6B, AGT, SPRR1B, PHOX2B, SIX2, CA2, CILP, NR2F6, WLS, VAMP8, SPAG6,
KHDRBS3, STMN2, PCLAF, CST1, KIAA0040, ASRGL1, GLUL, MSX1, C6, ADAM28, TMEM176A, DOK5, SIRT3, YWHAE, PAPSS2, CDC25B, SFN, ZBTB18, F13A1, SPA17, NNMT, THBD, TCTN2, OPHN1, EMX2,
HMBOX1, MKNK2, NRGN, CERS2, MID1IP1, TCF4, ABHD6, GALNT6, FABP4, IGFBP5, TMEM164, AREG, FABP5, FST, BACE2, CXCL14, SCG2, TP53, CCL21, CLEC3B, ME2, IFT25, TFPI, ARMCX2, EYA1,
ADRA2A, MFAP4, SPON2, SLC7A11, UBA1, KRT6A, PCOLCE, MAPT, LAMP5, RET, SCNN1A, SPRR1A, NPTX2, PACRG, TPBG, LAMA3, ERGIC3, EDN3, F3, S100A7, ADIRF, PMEPA1, CAMK2N1, SPINK5, TUBB2A,
RAB11FIP2, DNALI1, PRKAR2B, THBS1, OXA1L, BASP1, TNNT1, FKBP5, PLA2G2A, SLC22A5, PDZK1, SCGB1D2, RASSF2, TWIST1, ANXA5, WASF1, SCGB2A1, MAB21L2, TMSB15A, LGALS4, CES1, HYOU1, LAMC2, S100A9, LPL,
EFNB3, GOLM1, ECI2, MT1E, REG1A, SERPINF1, ADIPOQ, RNASE1, CRABP2, DNAJC6, VCAN, MFAP2, F2RL1, KRT8, LMO2, FTO, DKK1, TBX3, RAB13, PLIN1, KIF3B, GREB1, IRF8, RBP4, RBP1,
PDE2A, PEX11A, FHL1, PLAAT3, DHCR24, KDSR, PPARG, CST3, WIPI1, UCP2, ANPEP, PBX3, SEMA3A, PF4, SLC44A4, PCK1, ASAP1, ADH1B, SERPINA3, TFF3
